Organism: Homo sapiens
Source: Enrichr library LINCS L1000 Chem Pert
Set type: genes differentially expressed after treatment with a drug or compound
Resource: https://clue.io/

Up-regulated or higher (173):
ARHGEF3, ATP6AP1, H1-0, P4HTM, SCNN1A, SRD5A1, LTBP3, PAN2, MAFB, CHI3L1, CTSA, CRISP3, SULT1A1, TNS3, CA12, EVI2A, GNS, PCBP2, IL7R, SEZ6L2, HLA-E, BAG6, IRS2, ABHD4, PAPSS2,
TFEC, LPAR6, CYP4B1, CST1, TMPRSS3, DEFB1, CRIP1, TNFAIP2, CHST15, HSD17B11, NUCB1, HMOX1, CDKN1C, FOXO4, TSPAN4, RBM47, KLHL24, HNMT, MUC1, ATP5MJ, CDKN1B, GPATCH8, PNMA2, SCGB2A1, IL6ST,
LETMD1, RGCC, HBP1, SEC14L1, ADAM10, HMG20B, DOCK4, FTH1, JUP, VPS51, LY96, ALDH3B1, CLIC5, NPC2, SHC1, SLPI, CALCOCO1, SQSTM1, IFITM1, TSPAN7, HMGN3, SELENOP, WDTC1, DUSP3, TCEAL4,
IL6R, LEPROT, CUTA, MARCKS, ICAM1, SPRY1, AAMDC, GRN, PSAP, NEU1, GPNMB, CTSL, ENPP2, WDR45, PLXNC1, TPP1, TFPI, ABCG1, NEAT1, GANAB, DEPTOR, WFDC2, LTA4H, GNPDA1, TALDO1,
MTUS1, TCTA, CTSD, SLC38A6, CTSB, MUC5B, NPC1, PPL, GAS6, RGS10, ARMCX6, CXCL9, MAP2K5, PRKCH, GAB2, FZD5, NFE2L1, AGR2, BHLHE41, GBP2, PLLP, ATP2B1, ADAMDEC1, SLC38A2, RGS1,
LPIN2, RBM3, SYT1, ANK3, GAA, LCN2, PLXND1, MVP, BEX3, PSMB8, LAMP2, GPX3, MXI1, CPD, ATP9A, FAM171A1, EIF4B, RAB13, CTDSP2, NUPR1, CAPN1, HEXB, CREBL2, PLPP2, GCNT3,
TSC2, PDK2, ASAH1, PNMA1, SULT1A2, VAT1, CDIPT, TSC22D3, H2AC6, ACP5, POLR1D, TSC22D1, AKR1C2, WDR13, IGF1R, DPP4, MLPH, CITED2, PLD3, SLC16A6, ORAI3, EPHX1, QPCT

Down-regulated or lower (97):
- ENC1 (ectodermal-neural cortex 1)
- SLC5A6 (solute carrier family 5 member 6)
- TFAP2A (transcription factor AP-2 alpha)
- COL9A3 (collagen type IX alpha 3 chain)
- NR2F1 (nuclear receptor subfamily 2 group F member 1)
- SLC16A1 (solute carrier family 16 member 1)
- HSPA4L (heat shock protein family A (Hsp70) member 4 like)
- SPOCK1 (SPARC (osteonectin), cwcv and kazal like domains proteoglycan 1)
- FABP1 (fatty acid binding protein 1)
- FABP7 (fatty acid binding protein 7)
- KIF14 (kinesin family member 14)
- ATAD2 (ATPase family AAA domain containing 2)
- CCDC86 (coiled-coil domain containing 86)
- AKAP12 (A-kinase anchoring protein 12)
- IGFBP5 (insulin like growth factor binding protein 5)
- CD24 (CD24 molecule)
- FANCI (FA complementation group I)
- PLOD2 (procollagen-lysine,2-oxoglutarate 5-dioxygenase 2)
- IGFBP3 (insulin like growth factor binding protein 3)
- RAD51C (RAD51 paralog C)
- MLLT11 (MLLT11 transcription factor 7 cofactor)
- TRIM14 (tripartite motif containing 14)
- CENPU (centromere protein U)
- KHDRBS3 (KH RNA binding domain containing, signal transduction associated 3)
- MCM10 (minichromosome maintenance 10 replication initiation factor)
- PSMD5 (proteasome 26S subunit, non-ATPase 5)
- RO60 (Ro60, Y RNA binding protein)
- PDGFRA (platelet derived growth factor receptor alpha)
- TUBB4B (tubulin beta 4B class IVb)
- CHIC2 (cysteine rich hydrophobic domain 2)
- HILPDA (hypoxia inducible lipid droplet associated)
- MRTO4 (MRT4 homolog, ribosome maturation factor)
- TMEM47 (transmembrane protein 47)
- IL33R (interleukin 33 receptor)
- UCHL5 (ubiquitin C-terminal hydrolase L5)
- TYMS (thymidylate synthetase)
- MYBL1 (MYB proto-oncogene like 1)
- DBI (diazepam binding inhibitor, acyl-CoA binding protein)
- DMD (dystrophin)
- FAS (Fas cell surface death receptor)
- DKK1 (dickkopf Wnt signaling pathway inhibitor 1)
- MGP (matrix Gla protein)
- TUBG1 (tubulin gamma 1)
- ME2 (malic enzyme 2)
- AGPAT5 (1-acylglycerol-3-phosphate O-acyltransferase 5)
- RRM2 (ribonucleotide reductase regulatory subunit M2)
- CDH2 (cadherin 2)
- FGF2 (fibroblast growth factor 2)
- NME1 (NME/NM23 nucleoside diphosphate kinase 1)
- SRM (spermidine synthase)
- IGSF3 (immunoglobulin superfamily member 3)
- GINS2 (GINS complex subunit 2)
- PCNA (proliferating cell nuclear antigen)
- FEN1 (flap structure-specific endonuclease 1)
- TCL1A (TCL1 family AKT coactivator A)
- TUBB2A (tubulin beta 2A class IIa)
- ALDH1A3 (aldehyde dehydrogenase 1 family member A3)
- MYCBP (MYC binding protein)
- EFHD1 (EF-hand domain family member D1)
- GEM (GTP binding protein overexpressed in skeletal muscle)
- RANBP1 (RAN binding protein 1)
- TUBB2B (tubulin beta 2B class IIb)
- PCLAF (PCNA clamp associated factor)
- PUS7 (pseudouridine synthase 7)
- TAGLN (transgelin)
- TNC (tenascin C)
- CSRP2 (cysteine and glycine rich protein 2)
- FEZ1 (fasciculation and elongation protein zeta 1)
- LPXN (leupaxin)
- SCRG1 (stimulator of chondrogenesis 1)
- SPDL1 (spindle apparatus coiled-coil protein 1)
- TRIP13 (thyroid hormone receptor interactor 13)
- NOLC1 (nucleolar and coiled-body phosphoprotein 1)
- MCM6 (minichromosome maintenance complex component 6)
- VCAN (versican)
- DTL (denticleless E3 ubiquitin protein ligase adapter)
- SRI (sorcin)
- H2BC8 (H2B clustered histone 8)
- GINS1 (GINS complex subunit 1)
- SDF2L1 (stromal cell derived factor 2 like 1)
- SERPINA3 (serpin family A member 3)
- S100B (S100 calcium binding protein B)
- NES (nestin)
- FOSL1 (FOS like 1, AP-1 transcription factor subunit)
- WWTR1 (WW domain containing transcription regulator 1)
- ACTA2 (actin alpha 2, smooth muscle)
- TK1 (thymidine kinase 1)
- PTPRZ1 (protein tyrosine phosphatase receptor type Z1)
- RFC5 (replication factor C subunit 5)
- FABP5 (fatty acid binding protein 5)
- ENOPH1 (enolase-phosphatase 1)
- CXCL14 (C-X-C motif chemokine ligand 14)
- SFRP1 (secreted frizzled related protein 1)
- SNX10 (sorting nexin 10)
- PNP (purine nucleoside phosphorylase)
- EREG (epiregulin)
- TUBB3 (tubulin beta 3 class III)

Set: LJP007 HCC515 24H-INK-128-10
